# Genes Down-Regulated In Astrocytes Of HdhQ170 Vs HdhQ20 PMID32681824

Organism: Homo sapiens
Source: Enrichr library HDSigDB Human 2021
Set type: gene signatures collected for Huntington's disease research
Resource: https://www.hdinhd.org/

Genes (105):
- ARHGAP10 (Rho GTPase activating protein 10)
- ARHGDIA (Rho GDP dissociation inhibitor alpha)
- ARHGDIB (Rho GDP dissociation inhibitor beta)
- ARL3 (ARF like GTPase 3)
- ARPP21 (cAMP regulated phosphoprotein 21)
- ATP5ME (ATP synthase membrane subunit e)
- ATP5MF (ATP synthase membrane subunit f)
- ATP5MK (ATP synthase membrane subunit k)
- ATP5PO (ATP synthase peripheral stalk subunit OSCP)
- BSG (basigin (Ok blood group))
- CFL1 (cofilin 1)
- CHCHD10 (coiled-coil-helix-coiled-coil-helix domain containing 10)
- CHMP4B (charged multivesicular body protein 4B)
- CHMP4BP1 (charged multivesicular body protein 4B pseudogene 1)
- CIAO2B (cytosolic iron-sulfur assembly component 2B)
- CISD1 (CDGSH iron sulfur domain 1)
- CLPTM1 (CLPTM1 regulator of GABA type A receptor forward trafficking)
- CNR1 (cannabinoid receptor 1)
- CNTN4 (contactin 4)
- CNTN5 (contactin 5)
- COMMD3 (COMM domain containing 3)
- COPS9 (COP9 signalosome subunit 9)
- COX6A1 (cytochrome c oxidase subunit 6A1)
- COX6B1 (cytochrome c oxidase subunit 6B1)
- COX7A2 (cytochrome c oxidase subunit 7A2)
- COX7A2P2 (cytochrome c oxidase subunit 7A2 pseudogene 2)
- COX8A (cytochrome c oxidase subunit 8A)
- COXFA4 (cytochrome c oxidase associated subunit FA4)
- DAD1 (defender against cell death 1)
- DUSP14 (dual specificity phosphatase 14)
- DYNLRB1 (dynein light chain roadblock-type 1)
- EGR2 (early growth response 2)
- ELOB (elongin B)
- FOXP4 (forkhead box P4)
- GAPDH (glyceraldehyde-3-phosphate dehydrogenase)
- GAREM1 (GRB2 associated regulator of MAPK1 subtype 1)
- GAS6 (growth arrest specific 6)
- GPR6 (G protein-coupled receptor 6)
- GSTM3 (glutathione S-transferase mu 3)
- HINT1 (histidine triad nucleotide binding protein 1)
- HIPK4 (homeodomain interacting protein kinase 4)
- HOMER1 (homer scaffold protein 1)
- HRAS (HRas proto-oncogene, GTPase)
- HRK (harakiri, BCL2 interacting protein)
- ITGA9 (integrin subunit alpha 9)
- ITPR1 (inositol 1,4,5-trisphosphate receptor type 1)
- JCAD (junctional cadherin 5 associated)
- KRT9 (keratin 9)
- LAMTOR1 (late endosomal/lysosomal adaptor, MAPK and MTOR activator 1)
- LRRC10B (leucine rich repeat containing 10B)
- LRRC8C (leucine rich repeat containing 8 VRAC subunit C)
- LYRM2 (LYR motif containing 2)
- LZTS3 (leucine zipper tumor suppressor family member 3)
- MAPK4 (mitogen-activated protein kinase 4)
- MIF (macrophage migration inhibitory factor)
- MRPS21 (mitochondrial ribosomal protein S21)
- MTCH1 (mitochondrial carrier 1)
- MTF1 (metal regulatory transcription factor 1)
- MXI1 (MAX interactor 1, dimerization protein)
- MYL6 (myosin light chain 6)
- NAA20 (N-alpha-acetyltransferase 20, NatB catalytic subunit)
- NDUFA11 (NADH:ubiquinone oxidoreductase subunit A11)
- NDUFA12 (NADH:ubiquinone oxidoreductase subunit A12)
- NDUFA2 (NADH:ubiquinone oxidoreductase subunit A2)
- NDUFA3 (NADH:ubiquinone oxidoreductase subunit A3)
- NDUFB10 (NADH:ubiquinone oxidoreductase subunit B10)
- NDUFB7 (NADH:ubiquinone oxidoreductase subunit B7)
- NDUFC1 (NADH:ubiquinone oxidoreductase subunit C1)
- NDUFS7 (NADH:ubiquinone oxidoreductase core subunit S7)
- NDUFV3 (NADH:ubiquinone oxidoreductase subunit V3)
- OSBPL8 (oxysterol binding protein like 8)
- PCBP3 (poly(rC) binding protein 3)
- PDE10A (phosphodiesterase 10A)
- PDE1B (phosphodiesterase 1B)
- PENK (proenkephalin)
- PMEPA1 (prostate transmembrane protein, androgen induced 1)
- PPP1R1B (protein phosphatase 1 regulatory inhibitor subunit 1B)
- PSMA7 (proteasome 20S subunit alpha 7)
- PSMD8 (proteasome 26S subunit, non-ATPase 8)
- PYM1 (PYM1 exon junction complex associated factor)
- RAB15 (RAB15, member RAS oncogene family)
- ROMO1 (reactive oxygen species modulator 1)
- RPS15 (ribosomal protein S15)
- SCN4B (sodium voltage-gated channel beta subunit 4)
- SDHC (succinate dehydrogenase complex subunit C)
- SH3BGRL3 (SH3 domain binding glutamate rich protein like 3)
- SIK1 (salt inducible kinase 1)
- SLC22A17 (solute carrier family 22 member 17)
- SLMAP (sarcolemma associated protein)
- SRP14 (signal recognition particle 14)
- SRP68 (signal recognition particle 68)
- SYNDIG1L (synapse differentiation inducing 1 like)
- TDRP (testis development related protein)
- TIMM8B (translocase of inner mitochondrial membrane 8 homolog B)
- TLE1 (TLE family member 1, transcriptional corepressor)
- TTC3 (tetratricopeptide repeat domain 3)
- TTLL11 (tubulin tyrosine ligase like 11)
- TXNDC17 (thioredoxin domain containing 17)
- UBL5 (ubiquitin like 5)
- UPB1 (beta-ureidopropionase 1)
- UQCR10 (ubiquinol-cytochrome c reductase, complex III subunit X)
- UQCRH (ubiquinol-cytochrome c reductase hinge protein)
- UQCRHL (ubiquinol-cytochrome c reductase hinge protein like)
- XPO7 (exportin 7)
- ZNF579 (zinc finger protein 579)

Study: PMID:32681824
